# Irinotecan-5 mg/kg in Saline-Rat-Bone marrow-3d

Organism: Rattus norvegicus
Source: Enrichr library DrugMatrix
Set type: genes differentially expressed in rat or human cells and tissues after a compound
Resource: https://ntp.niehs.nih.gov/drugmatrix/

Up-regulated or higher (284):
Faap24 Rpl12 Dspp Smox Prim1 Tnni2 Ccng1 Banf1 Lig1 Vcam1 Hmga2 Ppm1a Tacr1 Slpi Tap1 Rpl39 Trir Kmt2b Emc6 Pom121 Rps17 Plpp6 Ggh Npy Ptpa
Eif3g Wbp2 Creg1 Stip1 Cdc42ep3 Gypc Espl1 Baat Pck2 Furin Mif Spon2 Ybx3 Rbm8a Smco4 Ppp4r3a Rai14 Atp5mf Lsm12 Glod5 Tuba1b Chd4 Gclc Septin2 Ddx42
Dnmt1 Ccl6 P4hb Rexo2 Ybx1 Akt2 H1f0 Capn15 H2ax C17h6orf62-ps1 Eif2s1 Fcna Rpl6 Ckm Rpl10 Pld2 Itm2c Dab2ip Rab11a Tcp1 Dapk1 Mybl2 Vps51 Pecr Hmgb2
Selenop Cxcl12 Dnase1l3 Tmcc2 Fgl2 Dhrs1 Smim8 Eif4a1 Eef1b2 Exoc3l4 Plec S100a4 Scn4a Mpp1 Akr1a1 Rgr Tln1 C1qb Src Etf1 Lgals3bp Slc6a18 Dazap1 Kifc1 Hrg
Odc1 Cdc25b Cavin2 Jchain Ndufa5 Jagn1 Sec31a Ank2 Ndufa3 Katnbl1 Med1 Khk Bach1 Atad2 Inhbe Mag Fkbp5 Samd9 Tfdp1 Psmb4 Serpini2 Cdh1 Prc1 Csrp1 Dohh
Cox7b Fam120a Hspe1 Blzf1 Deaf1 Prph Cycs Lcp2 Taldo1 Mki67 Fbxw5 Tubb4b Eif5 Fam111a Atp5mc3 Isca1 Psmc4 Sult1c2a Oas1k Atp1b3 Arl4a Atp5f1d Per1 Vwf Irf7
Tnc Pts Ghdc Mrps5 Rps19 Nedd4l Rrp7a Canx Tmem256 Ctla2a F5 Etnk1 Trak2 Ran Mgat3 Alpk3 Mbd3 Sgf29 Col4a1 Os9 Rasa3 Bap1 Nedd4 Nlgn2 Nxt1
Psmd4 Eif4e2 Myh9 Mrps35 Pcsk7 Ppp1r18 Rpl29 Rpl10a Kel Msrb1 Cbll1 Col6a3 Rhbdd3 LOC120102456 Ppp1r21 LOC682398 Tpm4 Bola3 Acta2 Hdac1 Tent4b Mxd3 Stxbp5 Mrfap1 Cd36
Cstb Pklr Dync1li2 Fermt3 C1qc Eef1g Rhoc Cd1d1 Degs1 Septin5 Hprt1 Psme4 Kcna2 LOC120101643 Hk1 Asic3 Sparc Mdc1 Igfbp5 Ccna2 Hmox1 Psmd3 Prkar2a Lyz2 Ca2
Ddx1 Gsta2 Chordc1 Adora3 Xpo1 Emc3 Srsf5 Pcyt1a Psmd2 Gdi2 Minpp1 Popdc2 Lrba Net1 Pabir1 Fhl1 Kmt5a Gstp1 Asxl1 Cpeb4 Chst10 Hal Hemgn Rsad2 Acyp1
Psmc2 Tpm2 Hmgn1 Tmed2 Ubtf Asb8 Usp7 Mrps11 Tagln2 Hipk1 Srd5a3 Raly Atp5f1c Gch1 Gldc Acta1 Nfe2l2 Slc14a2 Prf1 Nptxr Lyar Npm1 Slc7a7 Lgalsl Mmp2
Zfp36l2 Atp5mc1 Hmbs Dek Slc4a1 Sert1 Setd1a Cyb5a Ndufb8

Down-regulated or lower (316):
Acss2, Akap12, Alad, Alas2, Alox15, Ankrd10, Ankrd13c, Anp32e, Anxa1, Ap1s2, Ap2m1, Appbp2, Arf4, Arhgdib, Arhgef18, Arih1, Arl5c, Arrb2, Atp5mc2, Atp6ap2, Atp6v0b, Atp6v1a, B3GNT1, Blk, Bloc1s2,
Bms1, Bnip3l, Bpgm, Bri3, Bst1, Btg2, Bzw1, C1qbp, Calm2, Calm3, Casp2, Cblb, Cbln2, Ccdc59, Ccz1, Cd37, Cd47, Cd74, Cdc42, Cdc45, Cdip1, Cdk1, Cdkn2c, Cdr2, Ceacam1,
Cenpt, Cggbp1, Chd3, Chmp5, Chst12, Churc1, Cib1, Clk2, Clk4, Clns1a, Clp1, Cndp1, Cnn2, Cnot10, Cnot8, Cnp, Commd6, Cox7a2l, Coxfa4l3, Cpne3, Cr1l, Cs, Ctbp1, Cxxc5, Cyp2u1,
Cyrib, Ddx54, Dennd4b, Dhrs11, Dnpep, Dpp4, Dstn, Dusp11, Dusp2, Dynll1, Ebf1, Eif3h, Erp29, Evi2a, Fam174a, Fbl, Fbxl5, Fbxo9, Fcf1, Fcmr, Fech, Fem1b, Flna, Fmnl3, Fth1,
Fundc1, G3bp2, Gadd45gip1, Git2, Glcci1, Gmfg, Gng2, Golga7, Gpbp1, Gpsm3, Gripap1, Grk2, Haus4, Hbs1l, Hck, HIAT1, Hip1r, Hmces, Hmg20b, Hmgn3, Hnrnpk, Hnrnpm, Hopx, Hp, Hspa5,
Hspa8, Ifrd1, Il16, Il2rg, Ints13, Ints14, Ip6k1, Itpa, Ivd, Kansl2, Lage3, Laptm4b, Lcn2, Lcp1, Ldha, Ldhal1, Lgals3, Lig4, Lmbrd1, Lmo4, LOC366772, LOC685548, Lrg1, Lsm14a, Lsp1,
Lypla2, Macroh2a1, Maf1, Mat2b, Mdh2, Mfn2, Mgst1, Mmp9, Mpnd, Mrps7, Msl1, Msl2, Mtpn, Myadm, Ncbp1, Ndufb11, Nedd8, Nek7, Cbfb, Nkg7, Nmnat3, Nnt, Nudt16l1, Nudt21, Ostf1,
Pan3, Papss1, Pcbp1, Pfdn5, Pgam1, Pgk1, Phf2, Pias1, Pik3cd, Pkib, Plac8, Plbd1, Plcl2, Pnpt1, Pnrc1, Pnrc2, Polr1h, Polr2g, Ppp1ca, Ppp1cb, Ppp1cc, Ppp1r9b, Ppp2r5c, Ppp3ca, Prex1,
Prg2, Prkd2, Prr13, Prr14, Psenen, Psma6, Ptp4a3, Ptpn18, Ptpn6, Rab24, Racgap1, Rack1, Ralgps2, Ranbp9, Rassf5, Rbm22, Rbm39, Rcor1, Rere, RGD1561181, RGD1564906, Rgs2, Rhog, Rmi1, Rnasel,
Rnps1, Rpl21, Rps10, Rps11, Rps20, Rps3a, Rps6, Rps8, Rpsa, Rrm1, Rtl8a, Sdcbp, Sec11a, Selenoh, Selenow, Septin1, Serp1, Sf3b2, Sft2d1, Sike1, Sirt7, Sit1, Slc25a21, Slc25a36, Slc35b2,
Slc35b3, Smad5, Smap2, Smim14, Snrnp40, Snrpel1, Snx3, Srgn, Ssna1, Stap1, Stard7, Stat2, Stmn1, Stt3b, Sub1, Suclg1, Syk, Tardbp, Tbca, Tfrc, Tk1, Tmem11, Tmem131l, Tmem167b, Tmem223,
Tmem263, Tmem50a, Tmod3, Tmpo, Tnfsf13, Tomm22, Tor1aip1, Tprg1l, Tpt1, Trappc13, Tspan3, Tubb5, Txn1, Txnip, Tyrobp, Uba2, Ube2b, Ube2j2, Ubl3, Ubxn6, Ucp2, Uhrf2, Upf3b, Urod, Usp38,
Utp3, Vdac2, Vim, Wdr1, Wdr13, Wrap73, Wtap, Xpo7, Ypel3, Ypel4, Ywhah, Zfand6, Zfc3h1, Zfp36, Zfx, Zup1
